Organism: Homo sapiens
Source: Harmonizome dataset LINCS L1000 CMAP Chemical Perturbation Consensus Signatures
Set type: small molecule perturbation
Association: gene-small molecule associations by differential expression of gene following small molecule perturbation
Measurement: gene expression by L1000 assay

Increased expression (85):
PHB1, HLA-DMA, CISH, ICAM1, CIITA, KRT9, NDRG1, AP1M2, CASR, PRY, HEPH, ART1, EZR, MT4, RGS13, TRHR, HLA-DOA, RNF185, HLA-DRB6, DBR1, PFKFB3, PRLR, LRRC36, LTBP1, PLCD1,
DDT, GRB7, SLC22A6, TAC3, ANXA2, KIR3DL1, SLC5A1, ATP5MC1, TRH, CDH17, MOB3B, TST, QDPR, RAB3IL1, ADAM20, MADCAM1, AIRE, DPM2, CDHR5, MST1R, MAP3K19, PDCD1LG2, SDC4, KIR3DL3, MEP1B,
MYO1A, BDKRB1, GAST, THG1L, BANK1, ST3GAL5, GTF3C4, MED31, PPP3R1, FERMT1, MRM2, ERI2, DLEC1, GLE1, USP12P1, PLAU, SLC25A38, CST8, ENTR1, ECHS1, BCAR3, OR1F1, HLA-DMB, GALNT10, BCL2L14,
ACO2, IHH, FAM114A2, RGSL1, DDIT3, HYAL4, COQ4, NOCT, RPA3, HMGCS2

Decreased expression (75):
GNAS, TUBA1B, NELFCD, SOX11, SYCP2, TUBA1C, TARBP1, CDC25B, CRK, SLC25A3, FGG, WBP4, RPL38, DZANK1, CCDC102B, ASGR1, ADAMTS3, SLC2A10, YBX1, MEOX2, GPR22, SERPINA7, RNF130, UBA52, IL3,
ZNF334, SERPINF2, IL2, ARHGAP6, ZNF133, AKR1D1, LECT2, CES1, MON1B, ZNF467, YEATS2, EXO5, IFITM3, HLA-A, CYBC1, F10, DCAF7, R3HDM1, TLR7, CCDC181, G6PD, FGB, DKK2, NACA, ST8SIA5,
ZNF512B, TCEA2, MIS18BP1, PPIA, ZNF85, TPT1, ZNF257, NRDE2, SPATS2, EGFL6, ADH7, MEOX1, ZFAND3, RPL22, CHD3, CUEDC1, FAM13C, TACC2, NAA16, TMA7, GLT8D1, RMND5B, CD302, TAF4, CRYBB2P1

Gene set: BRD-K47636083
